BRD-A75919782_Folinic acid calcium salt_MCF7_6.0_h_10.0_um
Homo sapiens, Harmonizome dataset LINCS L1000 CMAP Signatures of Differentially Expressed Genes for Small Molecules

Set type: small molecule perturbation
Association: gene-small molecule associations by differential expression of gene following small molecule perturbation
Measurement: gene expression by L1000 assay

Increased expression (40):
1060P11.3, ATG3, CALB2, CLC, CLDND1, COL3A1, COL5A1, DEPTOR, ETV1, F2RL1, FCN1, GPR37, IFI16, IFNAR1, IGF2BP3, ITGA4, LUM, MECOM, MNDA, NEB, NID2, PDGFRA, POSTN, PRG2, PXDN,
RAPGEF5, S100A11, S100A12, SCGB2A2, SERPINB2, SGK1, SPRY1, SPRY2, STUB1, SULT1C2, TIMP2, TNFSF4, VCAN, VLDLR, ZEB1

Decreased expression (35):
ADGRG2, AHCY, AQP3, CCL20, CFB, CHN1, CLU, CYP1B1, DCXR, DFFB, ETFB, FCGBP, FGG, GNAS, GPM6B, H1-0, MT1E, NDRG3, NPDC1, OLFM1, PAN2, PLA2G2A, POLR2I, PRDX2, PRDX4,
PTGDS, RAB13, REG1A, REG1B, RPN2, SERPINA3, SLPI, ST6GAL1, TGFBI, TSC22D1
